# Auramine-O

Organism: Homo sapiens
Source: Enrichr library LINCS L1000 Chem Pert Consensus Sigs
Set type: genes differentially expressed after treatment with a drug or compound
Resource: https://maayanlab.cloud/sigcom-lincs/#/Download

Up-regulated or higher (246):
ABCC3, ABCC4, ABCC5, ACAA2, ACAN, ACOX1, ACSL3, ACTA2, ADAT1, AGTR1, AKAP12, AKAP8L, AKR1B1, ALDH1A3, ALOX15B, ANXA3, ANXA4, APMAP, APOD, ARAP3, ARHGAP6, ARHGDIB, ATF3, ATP8B1, AZGP1,
BACE2, BASP1, BCL3, BIK, BTG2, C1QL1, C5AR1, C7, CAPN2, CASP10, CBS, CCL5, CCN1, CCND2, CCP110, CD320, CD8A, CDC42, CDH17, CDKN1A, CDKN1B, CDR2L, CFTR, CHIC2, CHN2,
CLEC11A, CLGN, CNDP2, CNPY3, COCH, COL4A5, COL4A6, COL9A2, COMP, COX7A1, CPM, CRISP3, CRK, CSK, CTBS, CTDSPL, CTSZ, CYB5A, CYBB, CYCS, CYP1A1, CYP1B1, CYTL1, DAPK1, DCLK1,
DEGS1, DENND3, DEPP1, DIP2A, DLK1, DPEP1, E2F2, EFEMP1, EGR1, EIF1AY, ELK3, ELOVL1, ELOVL5, ENC1, EPHA3, EPHB2, EPS8L2, F13A1, F2R, F2RL1, FAM171A1, FAR2, FASN, FBN2, FCGR2A,
FEZ1, FILIP1L, FLG, FOSL1, FUCA1, FXYD2, GALC, GALNT7, GGT1, GGTLC1, GLIPR1, GLS, GPER1, GPRC5A, GSDME, GZMK, HAUS2, HMGCS1, HSD17B11, HSD17B12, HSPA1A, HSPA8, IFT57, IGLL1, INA,
INPP1, INPP4B, ITGAV, ITGBL1, JADE2, JAG1, JCHAIN, JUP, KCNJ2, KCTD12, KDM5D, KIF3B, KRT17, KRT18, KRT7, LDOC1, MANSC1, MAPK13, MEIS2, MFNG, MGP, MRPS35, MT1E, MT1G, MT1H,
MT1HL1, MT1M, MT1X, MT2A, MYO6, NINL, NRIP3, NT5E, NUDT9, NVL, OGDHL, OPHN1, PCSK6, PDGFRA, PENK, PHLDA2, PLBD1, PLD3, PLXNB2, PMEPA1, PNMA8A, POLR2B, POLR2I, PPARG, PROCR,
PTP4A3, PTPRN2, PXDN, RAB33A, RBPMS, RCAN2, RDH11, RELB, RGS16, RGS5, RIN2, RIPK2, RNASE1, RTN1, S100A2, S100A6, SAP30, SASH3, SC5D, SCD5, SEC62, SH3BGRL, SH3TC1, SLC12A2, SLC16A5,
SLC38A1, SLC3A1, SLC4A4, SPAG1, SPOCK1, SRGN, SRPK1, SSBP2, SSX1, ST18, STAB1, STAG3, STK38L, STK39, STOM, STX3, STXBP3, TGFBR3, TGM2, THBS1, TIMP1, TM4SF1, TMBIM1, TMC5, TMEM45A,
TMSB15A, TNFAIP8, TNFSF10, TOR4A, TOX3, TPSAB1, TPSB2, TRIB1, TRPM4, TWF2, UBB, VTCN1, ZBTB16, ZC2HC1A, ZDHHC11, ZFP36L1, ZIC1, ZMAT3, ZNF160, ZNF430, ZNF721

Down-regulated or lower (245):
ABHD6, ACKR3, ADAM28, ADH5, AKAP7, AKR1C3, ALPL, AMMECR1, APBB2, ATF7IP, ATP6V1C1, BCL11A, CA2, CACNA2D3, CADPS2, CBFB, CCK, CCNF, CD200, CD36, CD83, CDC42EP4, CDCP1, CDH1, CDH2,
CDK19, CELSR2, CHEK2, CHN1, CHST15, CITED2, CLDN10, COG4, COL5A2, COX17, CRABP2, CREB3L2, CTNNA2, CTSA, CXCL1, CXCL12, CXCL14, CXCL2, CXCL3, CXCL5, CXCL6, CYB5R1, CYP4B1, DDX60, DIAPH2,
DLD, DMD, DUSP1, EDNRB, EGFL6, EIF5, EIF5A, EMP2, EPB41L1, EPHX1, ESR1, ETV5, FABP7, FAM117A, FBLN5, FCER1A, FGG, FLT3, FMO1, FMO2, FOLR1, FXYD3, G0S2, GAS1, GCH1,
GJA1, GLUL, GPATCH8, GPC3, GPM6B, GRHPR, GSTA1, HBB, HERC5, HERC6, HLA-DMA, HLA-DQA1, HMGCS2, HMOX1, HOXC10, HP, HSPA14, IARS2, IFI27, IFI44, IFI44L, IFI6, IFIT1, IGF1, IGFBP2,
IGFBP4, IGFBP5, IKZF1, IL11RA, IL33, IL6, IRF9, ISG15, ITGA7, ITGAE, ITGB1BP1, JAM2, KRT13, KRT19, LAMP5, LEF1, LEPR, LONP2, LRIG1, LUM, LY6E, MAFB, MAN1A1, MAP4K4, MAP7,
MATN2, MB, MFAP5, MID1, MMD, MMP12, MMP3, MPHOSPH9, MPPED2, MREG, MSX1, MTUS1, MX1, MX2, NDRG1, NEMP1, NFATC4, NOSIP, NRIP1, NUSAP1, OAS1, OAS2, OAS3, OLFM1, OMD,
P4HTM, PAX5, PBX1, PDE4B, PDGFD, PDK4, PDZK1, PDZRN3, PFKFB3, PIK3R1, PITPNC1, PLCB1, PLS3, PODXL, POLG2, POP5, PPBP, PPIF, PPP2R5C, PRC1, PRDX2, PRDX6, PRR7, PSMD6, PTGER2,
RAD23A, RAPGEF4, RARRES1, RBBP7, RBM34, RCAN1, RET, RHEB, RND3, ROBO1, RRM2, RRS1, RSAD2, S100A10, SAMHD1, SCAF4, SCD, SCGB2A1, SCML1, SELL, SEMA4C, SERINC5, SERPINA1, SERPINA5, SIK1,
SLC2A5, SLC47A1, SLC6A14, SLC9A6, SNAI2, SORBS1, SPINT2, ST6GALNAC2, ST6GALNAC5, STAR, STC1, STIMATE, STK10, SWAP70, TARDBP, TBX2, TBX3, TFAP2C, TFF1, TFF3, TIAM1, TMEM14A, TMEM158, TPBG, TPD52L1,
TPP1, TRAF3IP2, TRIB2, TRIM37, TSPAN13, TSPAN7, UBE3B, UBQLN2, UCP2, USP18, USP6NL, USP7, VAT1, VCAM1, VCPKMT, WIF1, WNT5A, XAF1, ZC3HAV1, ZWINT
